# Affects Klf2 Bone Marrow-Derived GSE149119 1

Organism: Mus musculus
Source: Enrichr library RNAseq Automatic GEO Signatures Mouse
Set type: genes differentially expressed between conditions of a GEO RNA-seq study

Up-regulated or higher (250):
Abhd14a, Abhd14b, Abr, Acot1, Acot2, Adam9, Adcy3, Adgrg5, Adra1a, Aff1, Ahr, Alas1, Angptl2, Ankrd28, Ankrd49, Antxr2, Ap1m1, Ap4e1, Arhgef18, Arsb, Ascc3, Ash1l, Aste1, Atg12, Atm,
Atp2b1, Atrx, B230219D22Rik, B3gnt5, B3gnt7, Bbs1, Bbs7, Bbx, Birc6, Cacna1a, Carnmt1, Ccsap, Cd200r4, Cd207, Cd22, Cd274, Cd28, Cd4, Cd53, Cdo1, Cep104, Cerkl, Chd2, Ciapin1, Cish,
Clec4n, Col18a1, Col1a1, Col4a1, Col6a2, Cpeb4, Cpne2, Crbn, Csf2rb, Csf2rb2, Ctnnb1, Cwc25, Cwf19l2, Cyb561a3, Ddit4, Ddx3x, Dennd2b, Dhrs9, Dmxl1, Dmxl2, Dnajc13, Dnmbp, Dock10, Dph6, Dusp4,
Echdc1, Edem3, Eif1a, Ell2, Eno2, Erdr1x, Esrrg, Fam13b, Fam32a, Fbxw9, Fhip2a, Flvcr1, Fmn1, Fmr1, Fndc3a, Fnip1, Galm, Galnt12, Galnt7, Gclm, Gfpt1, Gga2, Ggta1, Glb1, Gm14325,
Gm14584, Gm18537, Gm21748, GM21860, GM21967, Gm28043, Gm29397, Gm9830, Gnptab, Golim4, Gpatch8, Gramd2b, H2-Q10, Herc3, Hif1a, Hmgxb3, Hnrnpll, Hpse, Hspa13, Id2, Il7r, Rif1, Ipo7, Isoc1, Itprid2,
Kansl1, Kat6b, Kif16b, Kit, Kitl, Kpna4, Ldhd, Lmbrd2, Lpin2, Lratd2, Lrp12, Lypla1, Lysmd3, Lyst, Man2b1, Map2k3, Mapkapk3, Matr3, Mfap3l, Mindy3, Mlh1, Mllt1, Mpzl1, Mzt1, Nabp1,
Ndrg4, Nhsl3, Nin, Nnt, Npc1, Nptx1, Numb, Nup153, Nxt2, Or2y7, Ormdl1, Osgin1, Oxr1, Pakap, Parp3, Parp8, Parvg, Pcbp4, Pik3ap1, Plekha3, Plppr3, Pno1, Poc1a, Ppbp, Ppip5k2,
Prpf4b, Rab4a, Rad54l2, Ramp3, Rdx, Rhou, Ric1, Rnf11, Rnf180, Rnf44, Rpgrip1l, Rpl29, Rragd, S1pr2, Sar1b, Sec24a, Sec24d, Sema7a, Serinc1, Sh3bgrl2, Skic3, Slc33a1, Slc35a3, Slc36a1, Slfn5,
Snap47, Snca, Snn, Sorl1, Sox4, Sp3, Spen, Spg11, Stxbp5, Sypl1, Taf2, Tbc1d30, Tcf12, Tesk1, Tgoln1, Thbd, Thtpa, Tm4sf19, Tma7, Tmed7, Tmem140, Tmem267, Tmem50b, Tmem65, Tmod3,
Tnrc6b, Tob1, Tpm4, Tpt1-ps3, Trim14, Trpm7, Ube3a, Ubr3, Uck2, Ugdh, Usp25, Usp34, Vcam1, Vps35, Wdfy1, Wdr48, Wipf1, Xpo5, Yipf5, Zc3h13, Zfp109, Zfp791, Zfp991, Zfyve28, Znf41-ps

Down-regulated or lower (250):
2810025M15Rik, Adam15, Agpat4, Aldh7a1, Anapc11, Anapc13, Ap1s2, Ap1s3, Ap2a2, Atp5mc2, Avpr2, Bbs2, Bola2, Borcs5, Bst1, C1qa, C1qtnf1, Cables1, Carhsp1, Cbr2, Cbx8, Ccdc12, Ccl3, Ccl4, Ccrl2,
Cd163, Cd52, Cd72, Cd81, Cdk10, Cdk2ap2, Cebpd, Cenpq, Cep85, Ckb, Cnbd2, Cog8, Cops9, Coro1a, Cox5a, Cox6c, Cox7c, Cracr2b, Crip1, Cyp4f18, D8Ertd738e, Dbi, Dcaf13, Dcxr, Dguok,
Dipk1a, Dnaaf3, Dok2, Dok3, Dpcd, Dpep2, Dpep3, Dpysl2, Eif2b4, Eif3j1, Eif4ebp3, Etfb, Ethe1, Fam117b, Fam177a, Fam98c, Fcgrt, Fcna, Fgf11, Fgr, Fis1, Folr2, G530012D18Rik, Gadd45gip1, Gcdh,
Gm10401, Gm10709, Gm12481, Gm13841, Gm16867, Gm17084, Gm3052, Gm3650, Gm6158, Gm8210, Gmfg, Gngt2, Gnpda1, Gpx1, Grcc10, Gstp1, H2ax, H2az2, Hemk1, Higd2a, Hmgb1, Hook2, Hpcal1, Hsd17b8, Ifi208,
Ifi30, Ighg1, Igsf9, Ikzf4, Il10ra, Ing4, Inka1, Iscu, Lama3, Lamtor2, Lamtor4, Ldb1, Lfng, Lifr, Lpcat2, Sap25, Lrmda, Lsm4, Madd, Manf, Map3k11, Map3k5, Marcksl1, Marveld1, Mcrip1,
Mcts1, Mcub, Metrnl, Miga1, Mpc2, Mri1, Mt1, Ndufa2, Ndufa3, Ndufa7, Ndufaf8, Ndufb10, Ndufb4c, Necap1, Nenf, Nes, Neurl2, Nme1, Nop10, Nprl2, Nr1h3, Nr2f6, Ntaq1, Nudt16, Nupr1,
Nutf2, Nxpe1-ps, Osgep, Padi4, Pagr1a, Paox, Pbx3, Pdgfb, Pid1, Pih1d1, Pilra, Pilrb2, Pira1, Plp2, Pltp, Polb, Rpa2, Polr2c, Polr3gl, Pou2f2, Pqbp1, Prdx2, Prkcb, Prxl2b, Psmg2,
Ptger4, Ptpn18, Ptpn2, Qng1, Rab29, Rarg, Rhoc, Rnaseh2a, Rnd3, RP24-560O24.2, Rpgrip1, Rpl22l1, Rpl27rt, Rpl36a-ps2, Rras, Rtl8a, S100a4, S100a6, Samd1, Saysd1, Sec11c, Selenok, Selplg, Sgip1, Slamf9,
Gda, Slc25a46, Smagp, Smim11, Smim7, Snrpc, Snta1, Snx20, Sos2, Spef1, Spn, Sqor, St3gal6, St6gal1, Strip2, Syce2, Taf15, Tgm4, Timm10b, Tma7-ps, Tmem141, Tmem208, Tmem256, Tmem38a, Tmem51,
Tmem81, Tmod1, Tnni3, Trabd, Traf1, Trappc1, Trim36, Trmt112, Tsen34, Tspan32, Tssc4, Twf2, Ubald2, Uqcr11, Uqcrb, Usp17lc, Usp50, Vasp, Wdr83os, Wfdc17, Wwc2, Yeats4, Zbtb8os, Zfp473, Zmat5

Study: GSE149119
